# piroxicam

Organism: Homo sapiens
Source: DSigDB
Evidence: expression signature from Connectivity Map microarrays

Down in HL60 cells (1):
- ILF3 (interleukin enhancer binding factor 3)

Up in HL60 cells (2):
- ACTL6A (actin like 6A)
- DCPH1 (damage control phosphatase 1)
